Set: CHEMBL1348080
Species: Homo sapiens
Database: Enrichr library Proteomics Drug Atlas 2023
Set type: proteins whose abundance changes after treatment with a compound
Resource: https://www.nature.com/articles/s41587-022-01539-0

Up-regulated or higher (144):
AAMDC, AASS, ANGPTL4, ANKRD24, AOC1, ARFGEF3, ARHGEF35, ARL13B, ARL4C, ASAP3, ATG10, B2M, B4GALT3, BBS1, BLOC1S4, CACNA1E, CADPS, CALD1, CALU, CAPRIN2, CASZ1, CCDC138, CCDC66, CCDC9B, CCNDBP1,
CDK14, CHCHD4, CHN1, CLDND1, COL14A1, COMMD5, COQ4, COX16, COX7A2L, CXXC5, DAP, DENND3, DHDDS, DHRS2, DIABLO, DUSP7, ELOB, ELOC, FAM135A, FAM32A, FANCC, FASTK, FDX1, FDXACB1, FGB,
FLII, FTL, GFOD1, GGACT, GIN1, GON7, GPATCH3, GRAMD2B, HAUS7, HDDC2, HELQ, HERC3, HOXA7, HSCB, ID1, IRAK2, ISL2, JUN, KLHL5, LSM11, LSM5, LYRM7, MCFD2, MED28, MEGF6,
METTL26, MGMT, MLXIPL, NAGS, NDEL1, NDRG2, NENF, NFKBIA, NUP62, PAIP2, PEX19, PEX7, PIGU, PIH1D1, PLEKHG6, PMF1, PPP1R2B, PPP2R2D, PTMA, PXDN, R3HCC1L, R3HDM4, RAPGEF2, RASSF3, RCAN1,
RND3, RNF169, ROGDI, RPE, RPLP1, SCLT1, SEZ6L2, SGCE, SLC25A39, SLC35F3, SMAD3, SMAP1, SMARCC2, SMIM12, SOX13, SPC24, SPIN4, SS18, ST6GAL1, TBC1D32, TGFB1I1, TLR3, TMEM222, TMTC2, TSEN15,
TSTD1, TTLL7, UBE2L6, VIM, XTBD1, YBX3, YIF1A, ZDHHC21, ZKSCAN3, ZKSCAN4, ZNF107, ZNF175, ZNF2, ZNF22, ZNF320, ZNF335, ZNF496, ZNF814, ZXDB

Down-regulated or lower (146):
- ABAT (4-aminobutyrate aminotransferase)
- AGTPBP1 (ATP/GTP binding carboxypeptidase 1)
- AMN1 (antagonist of mitotic exit network 1 homolog)
- AMPD1 (adenosine monophosphate deaminase 1)
- ANKRD36 (ankyrin repeat domain 36)
- AP1S2 (adaptor related protein complex 1 subunit sigma 2)
- AP4M1 (adaptor related protein complex 4 subunit mu 1)
- ARG2 (arginase 2)
- ARHGEF39 (Rho guanine nucleotide exchange factor 39)
- ARHGEF4 (Rho guanine nucleotide exchange factor 4)
- ARHGEF40 (Rho guanine nucleotide exchange factor 40)
- ARID3B (AT-rich interaction domain 3B)
- ARL16 (ARF like GTPase 16)
- ATP6V1E2 (ATPase H+ transporting V1 subunit E2)
- ATP8B1 (ATPase phospholipid transporting 8B1)
- AZGP1 (alpha-2-glycoprotein 1, zinc-binding)
- BBS2 (Bardet-Biedl syndrome 2)
- BHLHE40 (basic helix-loop-helix family member e40)
- BNIP2 (BCL2 interacting protein 2)
- BOK (BCL2 family apoptosis regulator BOK)
- BTG3 (BTG anti-proliferation factor 3)
- C2CD4C (C2 calcium dependent domain containing 4C)
- CACNB3 (calcium voltage-gated channel auxiliary subunit beta 3)
- CALB2 (calbindin 2)
- CAMK2B (calcium/calmodulin dependent protein kinase II beta)
- CCDC127 (coiled-coil domain containing 127)
- CD82 (CD82 molecule)
- CHCHD1 (coiled-coil-helix-coiled-coil-helix domain containing 1)
- CILP2 (cartilage intermediate layer protein 2)
- CLN8 (CLN8 transmembrane ER and ERGIC protein)
- CNKSR1 (connector enhancer of kinase suppressor of Ras 1)
- COL1A1 (collagen type I alpha 1 chain)
- COL7A1 (collagen type VII alpha 1 chain)
- CPE (carboxypeptidase E)
- CPTP (ceramide-1-phosphate transfer protein)
- DNAH1 (dynein axonemal heavy chain 1)
- DST (dystonin)
- DTD2 (D-aminoacyl-tRNA deacylase 2)
- E2F2 (E2F transcription factor 2)
- ELL3 (elongation factor for RNA polymerase II 3)
- ELOF1 (elongation factor 1)
- ENOX2 (ecto-NOX disulfide-thiol exchanger 2)
- EWSR1 (EWS RNA binding protein 1)
- F13A1 (coagulation factor XIII A chain)
- FBF1 (Fas binding factor 1)
- FBXW8 (F-box and WD repeat domain containing 8)
- FKBP2 (FKBP prolyl isomerase 2)
- FSTL1 (follistatin like 1)
- GEM (GTP binding protein overexpressed in skeletal muscle)
- GPANK1 (G-patch domain and ankyrin repeats 1)
- GPSM2 (G protein signaling modulator 2)
- GTF2A2 (general transcription factor IIA subunit 2)
- HDAC5 (histone deacetylase 5)
- HOXA9 (homeobox A9)
- HYAL2 (hyaluronidase 2)
- ITGA6 (integrin subunit alpha 6)
- JAGN1 (jagunal vesicle mediated transporter 1)
- KLF2 (KLF transcription factor 2)
- KMT2C (lysine methyltransferase 2C)
- LAMA3 (laminin subunit alpha 3)
- LAMP2 (lysosome associated membrane protein 2)
- LCP1 (lymphocyte cytosolic protein 1)
- LIME1 (Lck interacting transmembrane adaptor 1)
- MAGEA2 (MAGE family member A2)
- MAP3K20 (mitogen-activated protein kinase kinase kinase 20)
- MAPK8IP3 (mitogen-activated protein kinase 8 interacting protein 3)
- MCF2L (MCF.2 cell line derived transforming sequence like)
- MKRN3 (makorin ring finger protein 3)
- MLH3 (mutL homolog 3)
- MSX2 (msh homeobox 2)
- MTARC2 (mitochondrial amidoxime reducing component 2)
- MTHFD2L (methylenetetrahydrofolate dehydrogenase (NADP+ dependent) 2 like)
- NFE2L3 (NFE2 like bZIP transcription factor 3)
- NR4A1 (nuclear receptor subfamily 4 group A member 1)
- NR4A2 (nuclear receptor subfamily 4 group A member 2)
- OTC (ornithine transcarbamylase)
- PAQR7 (progestin and adipoQ receptor family member 7)
- PCBP4 (poly(rC) binding protein 4)
- PEX1 (peroxisomal biogenesis factor 1)
- PIGX (phosphatidylinositol glycan anchor biosynthesis class X)
- PIP (prolactin induced protein)
- PITX2 (paired like homeodomain 2)
- PLEKHM1 (pleckstrin homology and RUN domain containing M1)
- PLXNB1 (plexin B1)
- PLXND1 (plexin D1)
- PPARD (peroxisome proliferator activated receptor delta)
- PPFIBP1 (PPFIB scaffold protein 1)
- PPIE (peptidylprolyl isomerase E)
- PPP1R14C (protein phosphatase 1 regulatory inhibitor subunit 14C)
- PPP2CA (protein phosphatase 2 catalytic subunit alpha)
- PRG4 (proteoglycan 4)
- PROSER3 (proline and serine rich 3)
- PRR3 (proline rich 3)
- PSMB9 (proteasome 20S subunit beta 9)
- PUM2 (pumilio RNA binding family member 2)
- QPCTL (glutaminyl-peptide cyclotransferase like)
- RAET1G (retinoic acid early transcript 1G)
- RFT1 (RFT1 glycolipid translocator homolog)
- RFX3 (regulatory factor X3)
- RFXAP (regulatory factor X associated protein)
- RHBDD2 (rhomboid domain containing 2)
- RIOX1 (ribosomal oxygenase 1)
- RNF145 (ring finger protein 145)
- RNF19A (ring finger protein 19A, RBR E3 ubiquitin protein ligase)
- RPGR (retinitis pigmentosa GTPase regulator)
- SATB2 (SATB homeobox 2)
- SDF2 (stromal cell derived factor 2)
- SERPINI1 (serpin family I member 1)
- SH2D3A (SH2 domain containing 3A)
- SIGMAR1 (sigma receptor chaperone 1)
- SMIM19 (small integral membrane protein 19)
- SNTB1 (syntrophin beta 1)
- SUMO2 (small ubiquitin like modifier 2)
- SYT17 (synaptotagmin 17)
- TACSTD2 (tumor associated calcium signal transducer 2)
- TANC2 (tetratricopeptide repeat, ankyrin repeat and coiled-coil containing 2)
- TCTN3 (tectonic family member 3)
- TLCD4 (TLC domain containing 4)
- TMEM102 (transmembrane protein 102)
- TMEM14C (transmembrane protein 14C)
- TMEM175 (transmembrane protein 175)
- TMEM184B (transmembrane protein 184B)
- TMEM200A (transmembrane protein 200A)
- TMEM51 (transmembrane protein 51)
- TMEM64 (transmembrane protein 64)
- TMEM97 (transmembrane protein 97)
- TNFAIP8 (TNF alpha induced protein 8)
- TNFRSF10D (TNF receptor superfamily member 10d)
- TNKS2 (tankyrase 2)
- TOMM40L (translocase of outer mitochondrial membrane 40 like)
- TPM4 (tropomyosin 4)
- TRIM9 (tripartite motif containing 9)
- TSPAN15 (tetraspanin 15)
- TSPAN31 (tetraspanin 31)
- UNC13A (unc-13 homolog A)
- VAMP3 (vesicle associated membrane protein 3)
- VWA1 (von Willebrand factor A domain containing 1)
- ZC3HAV1 (zinc finger CCCH-type containing, antiviral 1)
- ZNF436 (zinc finger protein 436)
- ZNF587 (zinc finger protein 587)
- ZNF669 (zinc finger protein 669)
- ZNF691 (zinc finger protein 691)
- ZNF7 (zinc finger protein 7)
- ZNF771 (zinc finger protein 771)
- ZNF775 (zinc finger protein 775)
- ZSCAN25 (zinc finger and SCAN domain containing 25)
